Set: Neratinib (maleate)_LoVo
Species: Homo sapiens
Database: Harmonizome dataset Tahoe Therapeutics Tahoe 100M Perturbation Atlas
Description: Neratinib (maleate) perturbation in LoVo cell line (Tahoe Therapeutics)
Set type: drug perturbation
Association: gene-drug perturbation associations by differential expression of gene following drug perturbation
Measurement: gene expression by RNA-seq

Increased expression (100):
FLNB, EEF2, PABPC1, PCBP2, SLCO1B3, EZR, CTNNA1, MDM2, HSPA9, GARS1, GFPT1, EPS8, CALB1, TXNRD1, FAT1, IARS1, PCDHB16, RPS18, RPL3, SLC7A11, WARS1, GRB10, ANKRD11, CANX, CDC42BPA,
UBE2H, MYO5B, CCPG1, PTPRG, GCNT3, NPM1, HSP90AB1, NIBAN1, ITGA6, PPARG, ZFAND3, IQGAP1, KMT2C, XPOT, ASPH, SLC38A1, CLDN4, PCCA, HKDC1, MTHFD2, AGAP1, MTHFD1L, TCF12, PRELID2, SETD5,
LDHA, RPS12, NDRG1, RBCK1, GOLGA4, P4HA1, PKM, CSTPP1, KLF6, MICAL2, KTN1, AFDN, HNRNPA1, RAB6A, RAD51B, FGD4, ERC1, CARD16, MYH9, PHLDA1, MAP4, HSPD1, AVL9, EREG, RFX3,
UGT1A6, KDM7A, ANXA11, MED13L, TPM3, THSD4, SEPTIN10, TMEM41B, ESYT2, CLIP1, PDE8A, LGALS12, AREG, SCD, ATP2B1, RTN4, DDIT4, TRIM2, AARS1, RNF213, MARS1, YARS1, SMG1, IMMP2L, EIF3A

Decreased expression (100):
- CD55 (CD55 molecule (Cromer blood group))
- RPLP1 (ribosomal protein lateral stalk subunit P1)
- LMO7 (LIM domain 7)
- TPT1 (tumor protein, translationally-controlled 1)
- GAPDH (glyceraldehyde-3-phosphate dehydrogenase)
- MYO1E (myosin IE)
- PDE4D (phosphodiesterase 4D)
- HSP90B1 (heat shock protein 90 beta family member 1)
- RPL35A (ribosomal protein L35a)
- RPS6 (ribosomal protein S6)
- RPL34 (ribosomal protein L34)
- RPS8 (ribosomal protein S8)
- RPS19 (ribosomal protein S19)
- HNRNPA2B1 (heterogeneous nuclear ribonucleoprotein A2/B1)
- INTS6 (integrator complex subunit 6)
- ZSWIM6 (zinc finger SWIM-type containing 6)
- RPLP2 (ribosomal protein lateral stalk subunit P2)
- RPS23 (ribosomal protein S23)
- TMSB10 (thymosin beta 10)
- RPS24 (ribosomal protein S24)
- GPRC5A (G protein-coupled receptor class C group 5 member A)
- EXT1 (exostosin glycosyltransferase 1)
- GMDS (GDP-mannose 4,6-dehydratase)
- SLC12A2 (solute carrier family 12 member 2)
- RPL23 (ribosomal protein L23)
- IL1RAPL1 (interleukin 1 receptor accessory protein like 1)
- RPL12 (ribosomal protein L12)
- CATSPERB (catsper channel auxiliary subunit beta)
- PTMA (prothymosin alpha)
- RPS25 (ribosomal protein S25)
- RPS29 (ribosomal protein S29)
- MUC13 (mucin 13, cell surface associated)
- RPL32 (ribosomal protein L32)
- RPS16 (ribosomal protein S16)
- ACTG1 (actin gamma 1)
- RPS11 (ribosomal protein S11)
- HLA-B (major histocompatibility complex, class I, B)
- LRRC23 (leucine rich repeat containing 23)
- ZC3HAV1 (zinc finger CCCH-type containing, antiviral 1)
- NABP1 (nucleic acid binding protein 1)
- RPL28 (ribosomal protein L28)
- RPS15 (ribosomal protein S15)
- NPSR1 (neuropeptide S receptor 1)
- RPL37A (ribosomal protein L37a)
- RIMKLB (ribosomal modification protein rimK like family member B)
- RPS27A (ribosomal protein S27a)
- RPL9 (ribosomal protein L9)
- IRF1 (interferon regulatory factor 1)
- PTPRR (protein tyrosine phosphatase receptor type R)
- HSPA5 (heat shock protein family A (Hsp70) member 5)
- RPL19 (ribosomal protein L19)
- RPL38 (ribosomal protein L38)
- RPS6KA5 (ribosomal protein S6 kinase A5)
- TSPAN8 (tetraspanin 8)
- SLC38A2 (solute carrier family 38 member 2)
- FRMD5 (FERM domain containing 5)
- RPS21 (ribosomal protein S21)
- AGR2 (anterior gradient 2, protein disulphide isomerase family member)
- HPGD (15-hydroxyprostaglandin dehydrogenase)
- RPL8 (ribosomal protein L8)
- HSP90AA1 (heat shock protein 90 alpha family class A member 1)
- PTPRB (protein tyrosine phosphatase receptor type B)
- BRIP1 (BRCA1 interacting DNA helicase 1)
- RPL4 (ribosomal protein L4)
- RABGEF1 (RAB guanine nucleotide exchange factor 1)
- SLC5A3 (solute carrier family 5 member 3)
- RPL5 (ribosomal protein L5)
- RPS10 (ribosomal protein S10)
- RPL35 (ribosomal protein L35)
- FUS (FUS DNA/RNA binding protein)
- SLC2A13 (solute carrier family 2 member 13)
- SKP1 (S-phase kinase associated protein 1)
- EGFR (epidermal growth factor receptor)
- POLR2A (RNA polymerase II subunit A)
- RPL36 (ribosomal protein L36)
- PPP3CA (protein phosphatase 3 catalytic subunit alpha)
- RPS5 (ribosomal protein S5)
- RPS20 (ribosomal protein S20)
- RPL27A (ribosomal protein L27a)
- RPLP0 (ribosomal protein lateral stalk subunit P0)
- CLIC5 (CLIC family member 5)
- PDLIM5 (PDZ and LIM domain 5)
- TC2N (tandem C2 domains, nuclear)
- RPS17 (ribosomal protein S17)
- RPL17-C18orf32 (RPL17-C18orf32 readthrough)
- HMGB1 (high mobility group box 1)
- HNRNPH1 (heterogeneous nuclear ribonucleoprotein H1)
- S100A9 (S100 calcium binding protein A9)
- LGALS3 (galectin 3)
- RPL31 (ribosomal protein L31)
- RPL36A (ribosomal protein L36a)
- MTAP (methylthioadenosine phosphorylase)
- RPL7 (ribosomal protein L7)
- IFRD1 (interferon related developmental regulator 1)
- RPS14 (ribosomal protein S14)
- SERPINB5 (serpin family B member 5)
- ITPRID2 (ITPR interacting domain containing 2)
- SEMA3A (semaphorin 3A)
- RPS13 (ribosomal protein S13)
- IER3 (immediate early response 3)
